VTP-27999
Homo sapiens, Enrichr library Proteomics Drug Atlas 2023

Set type: proteins whose abundance changes after treatment with a compound
Resource: https://www.nature.com/articles/s41587-022-01539-0

Up-regulated or higher (145):
ABCA3, ABHD2, ABTB2, AKIRIN2, ANAPC11, ANKRD2, ANTXR2, ARHGEF4, ARHGEF40, ARPP19, ARSK, ATP23, ATP6V1F, ATXN7L3, AXIN2, BCL9, BCORL1, BLOC1S2, BLOC1S3, BLOC1S5, CABLES2, CACNA1E, CBY1, CCNF, CD63,
CD82, CHAC2, CHCHD4, CLN8, CMC1, CMC4, CNTLN, DENND5A, DHRS2, DNAAF2, EED, ENPP5, ESAM, FADS1, FAM117B, FAM124A, FANCL, FBXO33, FDFT1, FGB, FOXP4, GAS2L1, HEMK2, ID1, IFI30,
INAVA, IRAK2, ISCA2, JPT1, KIAA0513, KLF16, KMT2B, KMT2E, KMT5A, LMO4, LTN1, LYSMD3, MED22, MEX3C, MOSPD3, MSL3, MYBPC1, MYO18B, NABP1, NBR1, NCOR1, NDEL1, NFKBIA, NPHP3, NR1D1,
ONECUT2, P2RX4, PAFAH1B2, PALM3, PHACTR2, PITX1, PLEKHB2, PMF1, PSRC1, RBL2, RCOR2, REEP1, RELL1, RFXAP, RNF111, RNF145, RNF220, RPE, RPLP1, RUFY3, S100A2, SASH1, SCNN1A, SEMA7A, SLC10A4,
SLC25A23, SLC5A3, SPC24, SPICE1, SPPL2A, SPRED1, SUCO, SUPT4H1, SUPT7L, TAF1L, TENM2, TENT5A, TINAGL1, TM2D3, TMEM102, TNFRSF12A, TNKS2, TOMM40L, TOMM7, TOR1AIP2, TPCN1, TRDMT1, TRIM29, TSPAN3, TTC7A,
TTLL4, TTN, TULP4, TWSG1, UBAP1, UBE2G2, VAMP8, WARS2, WHR1, ZFYVE27, ZKSCAN4, ZNF12, ZNF263, ZNF280B, ZNF3, ZNF490, ZNF555, ZNF808, ZSCAN32, ZSWIM6

Down-regulated or lower (146):
- ACTN4 (actinin alpha 4)
- ADAM19 (ADAM metallopeptidase domain 19)
- AGAP2 (ArfGAP with GTPase domain, ankyrin repeat and PH domain 2)
- ALDH1A1 (aldehyde dehydrogenase 1 family member A1)
- AMACR (alpha-methylacyl-CoA racemase)
- AMOT (angiomotin)
- ANK3 (ankyrin 3)
- ANTKMT (adenine nucleotide translocase lysine methyltransferase)
- AOC1 (amine oxidase copper containing 1)
- ARHGAP22 (Rho GTPase activating protein 22)
- ASAH1 (N-acylsphingosine amidohydrolase 1)
- ASB13 (ankyrin repeat and SOCS box containing 13)
- ATPSCKMT (ATP synthase c subunit lysine N-methyltransferase)
- B4GALNT1 (beta-1,4-N-acetyl-galactosaminyltransferase 1)
- B4GALT7 (beta-1,4-galactosyltransferase 7)
- BAIAP2 (BAR/IMD domain containing adaptor protein 2)
- BAIAP3 (BAI1 associated protein 3)
- BCL3 (BCL3 transcription coactivator)
- BTBD3 (BTB domain containing 3)
- CDC25A (cell division cycle 25A)
- CDK18 (cyclin dependent kinase 18)
- CDX2 (caudal type homeobox 2)
- CEP72 (centrosomal protein 72)
- CHKB (choline kinase beta)
- CLIC3 (CLIC family member 3)
- COQ2 (coenzyme Q2, polyprenyltransferase)
- CPN1 (carboxypeptidase N subunit 1)
- DCBLD1 (discoidin, CUB and LCCL domain containing 1)
- DYNLT3 (dynein light chain Tctex-type 3)
- EIF1AX (eukaryotic translation initiation factor 1A X-linked)
- ENC1 (ectodermal-neural cortex 1)
- ERVMER34-1 (endogenous retrovirus group MER34 member 1, envelope)
- EVA1C (eva-1 homolog C)
- F8 (coagulation factor VIII)
- FBF1 (Fas binding factor 1)
- FBXL6 (F-box and leucine rich repeat protein 6)
- FBXO41 (F-box protein 41)
- FBXO44 (F-box protein 44)
- FGFBP1 (fibroblast growth factor binding protein 1)
- FHL1 (four and a half LIM domains 1)
- GCSH (glycine cleavage system protein H)
- GGT1 (gamma-glutamyltransferase 1)
- GLI2 (GLI family zinc finger 2)
- GPATCH2L (G-patch domain containing 2 like)
- GPRASP2 (G protein-coupled receptor associated sorting protein 2)
- GTF2A2 (general transcription factor IIA subunit 2)
- HMGCR (3-hydroxy-3-methylglutaryl-CoA reductase)
- HNF4A (hepatocyte nuclear factor 4 alpha)
- ICAM5 (intercellular adhesion molecule 5)
- IGFBP3 (insulin like growth factor binding protein 3)
- ITGB1 (integrin subunit beta 1)
- IVNS1ABP (influenza virus NS1A binding protein)
- JRK (Jrk helix-turn-helix protein)
- KDM8 (lysine demethylase 8 (putative))
- KLHL27 (kelch like family member 27)
- KMT2C (lysine methyltransferase 2C)
- LIPA (lipase A, lysosomal acid type)
- LRIG2 (leucine rich repeats and immunoglobulin like domains 2)
- LYPLA2 (lysophospholipase 2)
- LYSMD2 (LysM domain containing 2)
- MACROD1 (mono-ADP ribosylhydrolase 1)
- MCOLN1 (mucolipin TRP cation channel 1)
- MCOLN3 (mucolipin TRP cation channel 3)
- MON1A (MON1 vesicular trafficking associated A)
- MORC4 (MORC family CW-type zinc finger 4)
- MSH5 (mutS homolog 5)
- MTERF2 (mitochondrial transcription termination factor 2)
- MYADM (myeloid associated differentiation marker)
- MYH15 (myosin heavy chain 15)
- NAAA (N-acylethanolamine acid amidase)
- NEIL1 (nei like DNA glycosylase 1)
- NIPA1 (NIPA magnesium transporter 1)
- NIPSNAP3A (nipsnap homolog 3A)
- NME6 (NME/NM23 nucleoside diphosphate kinase 6)
- NOL12 (nucleolar protein 12)
- NOVA1 (NOVA alternative splicing regulator 1)
- NR4A2 (nuclear receptor subfamily 4 group A member 2)
- NRP1 (neuropilin 1)
- NRXN3 (neurexin 3)
- NTN1 (netrin 1)
- OSBPL7 (oxysterol binding protein like 7)
- PBLD (phenazine biosynthesis like protein domain containing)
- PEX7 (peroxisomal biogenesis factor 7)
- PIP (prolactin induced protein)
- PIP5K1A (phosphatidylinositol-4-phosphate 5-kinase type 1 alpha)
- PKHD1 (PKHD1 ciliary IPT domain containing fibrocystin/polyductin)
- PLEKHG5 (pleckstrin homology and RhoGEF domain containing G5)
- POLR3K (RNA polymerase III subunit K)
- PPP1R26 (protein phosphatase 1 regulatory subunit 26)
- PPT1 (palmitoyl-protein thioesterase 1)
- PRR5 (proline rich 5)
- PRRX2 (paired related homeobox 2)
- PUSL1 (pseudouridine synthase like 1)
- QTMAN (queuosine-tRNA mannosyltransferase)
- RAB26 (RAB26, member RAS oncogene family)
- RAB30 (RAB30, member RAS oncogene family)
- RAB33B (RAB33B, member RAS oncogene family)
- RARA (retinoic acid receptor alpha)
- RASA4 (RAS p21 protein activator 4)
- RBPJL (recombination signal binding protein for immunoglobulin kappa J region like)
- RETREG1 (reticulophagy regulator 1)
- RGN (regucalcin)
- RHOQ (ras homolog family member Q)
- RNF130 (ring finger protein 130)
- RNF146 (ring finger protein 146)
- RNF170 (ring finger protein 170)
- RNF19A (ring finger protein 19A, RBR E3 ubiquitin protein ligase)
- RSAD1 (radical S-adenosyl methionine domain containing 1)
- RSL24D1 (ribosomal L24 domain containing 1)
- SERPINB8 (serpin family B member 8)
- SERPINE2 (serpin family E member 2)
- SGSH (N-sulfoglucosamine sulfohydrolase)
- SLC12A8 (solute carrier family 12 member 8)
- SLC38A7 (solute carrier family 38 member 7)
- SMPD1 (sphingomyelin phosphodiesterase 1)
- STK16 (serine/threonine kinase 16)
- STYX (serine/threonine/tyrosine interacting protein)
- SUCO (SUN domain containing ossification factor)
- TMBIM6 (transmembrane BAX inhibitor motif containing 6)
- TMCO4 (transmembrane and coiled-coil domains 4)
- TMEM120B (transmembrane protein 120B)
- TMEM128 (transmembrane protein 128)
- TMEM222 (transmembrane protein 222)
- TMEM231 (transmembrane protein 231)
- TMEM64 (transmembrane protein 64)
- TMPO (thymopoietin)
- TOMM5 (translocase of outer mitochondrial membrane 5)
- TPM1 (tropomyosin 1)
- UBE2E2 (ubiquitin conjugating enzyme E2 E2)
- VCF1 (VCP nuclear cofactor family member 1)
- VSNL1 (visinin like 1)
- VTN (vitronectin)
- VWDE (von Willebrand factor D and EGF domains)
- WASF3 (WASP family member 3)
- XDH (xanthine dehydrogenase)
- ZBED2 (zinc finger BED-type containing 2)
- ZC3H6 (zinc finger CCCH-type containing 6)
- ZC4H2 (zinc finger C4H2-type containing)
- ZDHHC3 (zDHHC palmitoyltransferase 3)
- ZFP36 (ZFP36 zinc finger CCCH-type)
- ZNF107 (zinc finger protein 107)
- ZNF282 (zinc finger protein 282)
- ZNF451 (zinc finger protein 451)
- ZNF483 (zinc finger protein 483)
- ZNF594 (zinc finger protein 594)
- ZNF91 (zinc finger protein 91)
